Gene list: CPC016 MCF7 24H-clofarabine-10.0
Species: Homo sapiens
Database: Enrichr library LINCS L1000 Chem Pert
Set type: genes differentially expressed after treatment with a drug or compound
Resource: https://clue.io/

Up-regulated or higher (94):
CAV2, NTS, IFNW1, COPZ2, CNOT8, DTX2, ITIH4, HLTF, KDM6A, APEH, CAV3, CTBP2, ESR1, DKK3, CNOT3, PPP1R3A, CCDC7, SNAPC3, PODXL, DICER1, DUSP22, CLN5, CRYZ, ARL4A, B9D2,
CD163, CDKN2D, PLEKHH3, AMACR, DDIT3, ACO2, C10orf95, ACSBG1, NR1H2, SLC38A6, ATP2B1, ASCL1, ARHGEF7, CCL17, HCG4B, CASP10, ADCYAP1, MEAK7, TRIM13, CCL5, PNP, DKFZP434A062, ADH5, APPBP2, CARTPT,
RAD50, RAC2, EHMT1, DPM2, ETV2, PTPRC, SRC, CCDC144A, UBQLN2, PPWD1, PACSIN3, IFI44L, AK2, ENC1, SNX6, SH3BP5, GDI2, DDB2, DGCR6L, HNRNPH2, PROS1, SUGCT, TDRD3, NAXD, CASP6,
HEBP1, CCNF, GNL3L, CFH, AKR1C1, ARL2BP, STXBP1, BHLHE40, FOXL1, SPINK2, TP53, MISP, ELAVL2, ATRAID, ZWINT, CPNE6, CD47, PLS1, DDN

Down-regulated or lower (80):
- AASDHPPT (aminoadipate-semialdehyde dehydrogenase-phosphopantetheinyl transferase)
- ACOT13 (acyl-CoA thioesterase 13)
- ACTA1 (actin alpha 1, skeletal muscle)
- ADAM5 (ADAM metallopeptidase domain 5 (pseudogene))
- AMH (anti-Mullerian hormone)
- ANKLE2 (ankyrin repeat and LEM domain containing 2)
- ANKRD27 (ankyrin repeat domain 27)
- ANXA3 (annexin A3)
- APAF1 (apoptotic peptidase activating factor 1)
- APPBP2 (amyloid beta precursor protein binding protein 2)
- ARHGDIB (Rho GDP dissociation inhibitor beta)
- ARMC8 (armadillo repeat containing 8)
- ASAP3 (ArfGAP with SH3 domain, ankyrin repeat and PH domain 3)
- ASB1 (ankyrin repeat and SOCS box containing 1)
- ATP5MJ (ATP synthase membrane subunit j)
- ATP6V0A1 (ATPase H+ transporting V0 subunit a1)
- BAD (BCL2 associated agonist of cell death)
- BCKDHB (branched chain keto acid dehydrogenase E1 subunit beta)
- BTN3A1 (butyrophilin subfamily 3 member A1)
- CALML4 (calmodulin like 4)
- CAMK2G (calcium/calmodulin dependent protein kinase II gamma)
- CCNC (cyclin C)
- CD47 (CD47 molecule)
- CD7 (CD7 molecule)
- CD84 (CD84 molecule)
- CD86 (CD86 molecule)
- CDC123 (cell division cycle 123)
- CDC14A (cell division cycle 14A)
- CDH18 (cadherin 18)
- CDK10 (cyclin dependent kinase 10)
- CDKL5 (cyclin dependent kinase like 5)
- CENPA (centromere protein A)
- CIC (capicua transcriptional repressor)
- COA1 (cytochrome c oxidase assembly factor 1)
- COL4A6 (collagen type IV alpha 6 chain)
- COL5A1 (collagen type V alpha 1 chain)
- CRYBB1 (crystallin beta B1)
- CRYGC (crystallin gamma C)
- DAXX (death domain associated protein)
- DCAF11 (DDB1 and CUL4 associated factor 11)
- DEGS1 (delta 4-desaturase, sphingolipid 1)
- DLX4 (distal-less homeobox 4)
- EIF4G1 (eukaryotic translation initiation factor 4 gamma 1)
- ELMO1 (engulfment and cell motility 1)
- EXOSC4 (exosome component 4)
- FERMT2 (FERM domain containing kindlin 2)
- FGF18 (fibroblast growth factor 18)
- FGFR2 (fibroblast growth factor receptor 2)
- FRAT1 (FRAT regulator of Wnt signaling pathway 1)
- FRAT2 (FRAT regulator of Wnt signaling pathway 2)
- FUBP1 (far upstream element binding protein 1)
- GART (phosphoribosylglycinamide formyltransferase, phosphoribosylglycinamide synthetase, phosphoribosylaminoimidazole synthetase)
- GFI1B (growth factor independent 1B transcriptional repressor)
- GK (glycerol kinase)
- GPATCH3 (G-patch domain containing 3)
- GPLD1 (glycosylphosphatidylinositol specific phospholipase D1)
- GPR25 (G protein-coupled receptor 25)
- GRK3 (G protein-coupled receptor kinase 3)
- GUCY1A2 (guanylate cyclase 1 soluble subunit alpha 2)
- H1-1 (H1.1 linker histone, cluster member)
- H2AC8 (H2A clustered histone 8)
- H2BC5 (H2B clustered histone 5)
- HROB (homologous recombination factor with OB-fold)
- IFFO1 (intermediate filament family orphan 1)
- LRP10 (LDL receptor related protein 10)
- LSR (lipolysis stimulated lipoprotein receptor)
- MYL9 (myosin light chain 9)
- NGRN (neugrin, neurite outgrowth associated)
- NUSAP1 (nucleolar and spindle associated protein 1)
- OXCT1 (3-oxoacid CoA-transferase 1)
- PAFAH1B3 (platelet activating factor acetylhydrolase 1b catalytic subunit 3)
- PRUNE1 (prune exopolyphosphatase 1)
- PSME2 (proteasome activator subunit 2)
- RPN1 (ribophorin I)
- SGF29 (SAGA complex associated factor 29)
- STAT5B (signal transducer and activator of transcription 5B)
- TFDP1 (transcription factor Dp-1)
- TIMM17B (translocase of inner mitochondrial membrane 17B)
- WASF3 (WASP family member 3)
- ZC2HC1C (zinc finger C2HC-type containing 1C)
